Organism: Homo sapiens
Source: ChEA3 benchmark signatures
Content: genes that change after knockdown of a transcription factor in a lymphoblastoid line

Genes (600):
A4GALT, ABCA6, ABCG1, ABI3, ACP5, ACSL3, ADAM8, ADAM9, ADCY6, ADGRE1, ADGRG1, ADI1, ADO, ADPRS, AFF3, AGK, AHI1, AKAP19, AKIP1, AKIRIN2, AKR1B1, AKT1, ALAS1, ALDH1A3, ALOX5AP,
ALPK1, ALPK2, ANAPC5, ANAPC7, ANG, ANGEL2, ANGPTL6, ANKFY1, ANKRD22, ANKRD29, ANKRD49, ANTXR2, ANXA6, AP1S2, AP3B1, APOBEC3B, ARF4, ARHGAP11A, ARHGAP33, ARHGEF18, ARL6IP5, ARPC5, ASPM, ATF5, ATG2A,
ATOSB, ATP5PF, ATP6V0A1, ATP6V1D, ATXN1L, BABAM1, BAIAP2L1, BASP1, BATF, BAX, BCAT1, BCL2L13, BHLHE41, BIK, BIRC6, BLVRA, BMAL2, BMF, BMP2, C11orf96, C19orf12, C1orf122, C5AR1, C6orf58, CA12,
CA2, CAAP1, CACNA1E, CALML4, CARD16, CARMIL1, CASP9, CATSPER2, CCDC69, CCL17, CCL5, CCNA2, CCND1, CCNT2, CCR7, CD151, CD226, CD44, CD69, CD74, CD83, CD96, CDC42EP5, CDC45, CDCA3,
CDCA7, CDH16, CDH2, CDIN1, CDK5RAP3, CDKN2AIP, CDKN3, CEBPG, CENPA, CENPV, CERKL, CETP, CFDP1, CHFR, CHST7, CHTOP, CIAO2B, CIITA, CKB, CKS1B, CLDN12, CLDND1, CLEC16A, CLIC6, CLIP3,
CLN5, CLYBL, CMBL, CMTM6, COL5A1, COPB1, COPZ1, COQ5, COX6C, CPXM1, CRTAP, CRYBG1, CTDNEP1, CTSS, CXCL10, CXCL8, CXCR5, CXXC1, CYB561A3, CYBRD1, CYC1, CYP1B1, DACT1, DCAKD, DCTN3,
DCTPP1, DDIT4L, DEAF1, DERL1, DEXI, DHX33, DHX9, DIAPH1, DPYS, DSG2, DTD1, DTYMK, DUSP3, E2F8, EARS2, EDEM2, EDNRB, EFCAB14, EFHD2, EFNA1, EID2, EIF2AK4, EIF2B1, EIF2B5, EIF3J-DT,
EIF4E3, EIF4H, ELK1, EMG1, ENPP5, ENTHD1, ERICH3, ERMP1, ETHE1, EWSR1, FAIM, FAM117B, FAM120B, FAM174B, FAM32A, FAT1, FBRS, FBXO6, FCRL4, FCSK, FDPS, FLOT1, FLOT2, FLT3LG, FOXA2,
G6PD, GADD45GIP1, GALT, GAMT, GAPT, GCNT3, GEMIN8, GIMAP6, GINS2, GLA, GLDC, GM2A, GNA15, GNG11, GNG2, GPR137B, GPR15, GPRC5B, GPSM2, GPSM3, GRAMD1A, GRHPR, GRM8, GSTZ1, H2AC6,
H2BC8, HADH, HAPLN3, HARS1, HDAC1, HEMK2, HERC1, HERC2, HERPUD1, HES5, HGS, HHEX, HK1, HLA-DMA, HP1BP3, HSBP1, HUWE1, HVCN1, HYAL3, HYCC2, ID3, IDH2, IDI2, IER3, IGFBP6,
IGSF3, IKZF2, IL12A, IL13RA1, IL17RB, IL1B, IL21R, IL4I1, IL6ST, IMPA2, INKA2, INO80B, IQCB1, IRAG2, IRF8, ITGA1, ITGA4, ITPKB, ITPR1, JAM2, JAZF1, KCNN3, KDM2B, KHDRBS3, KIAA0586,
KIAA1671, KIF14, KIF2C, KLF10, KLF2, KLF9, KLK1, KRTCAP2, LAG3, LAMP3, LARP1B, LBR, LCK, LCMT1, LGALS14, LHX2, LIN52, LINC00290, LINC01720, LIPT1, LLGL1, LMCD1, LOC100130298, LOC100130451, LPAR2,
LPAR6, LPP, LRP10, LRPAP1, LRRC31, LRRC57, LSM10, LTB, LY86, LY96, LYZ, LZIC, MAP3K15, MARCHF7, MARCKSL1, MCM3, MED17, MED30, MELK, METTL23, MGST1, MIR1224, MIR1228, MLST8, MON2,
MORF4L2, MPC1, MPC2, MRPL15, MRPL40, MRPL41, MRPL52, MS4A7, MSMO1, MT1X, MTHFD2, MTMR14, MTR, MVB12A, MVP, MX2, MYD88, MYDGF, NAB1, NAV2, NAXE, NCF2, NCOR1, NDUFA1, NDUFAF2,
NDUFB6, NEK6, NEO1, NEUROG2, NFKBIE, NIBAN2, NIM1K, NINJ2, NME4, NSDHL, NTPCR, NUDT16L1, NUP107, NUP62CL, NUP85, NUSAP1, OAS2, OSBPL2, OSGEPL1, OTULIN, P3H2, PABIR2, PABPC1L, PABPC4, PACSIN2,
PAQR7, PARD6G, PARG, PCDHA11, PCNX4, PDCD4, PDCD5, PDLIM1, PEA15, PHF21A, PIK3CA, PIK3CG, PIK3IP1, PILRA, PIMREG, PITX1, PLA1A, PLA2G4C, PLAUR, PLD1, PLEKHA1, PLEKHG1, PLEKHO2, PLIN2, PLPP3,
PMCH, POP4, PPID, PPP1R13B, PPP1R16B, PPP2R5C, PQBP1, PRAG1, PRC1, PREB, PREPL, PRF1, PRPF3, PSAT1, PSMC4, PTDSS1, PTGER4, PWP2, PYCR1, QPRT, RAB11FIP1, RAB35, RAB8B, RAD17, RAD51D,
RAPGEF5, RASGRP1, RASGRP3, RASSF2, RASSF4, RBBP8, RBP1, RCBTB1, RCC1, REV1, RFC5, RFX5, RGCC, RHOG, RIPK2, RNASE6, RND3, RNF14, RNF4, RPA3, RPL13AP6, RPL17, RPL34, RPS6KA1, RPS6KA4,
RRN3, RTL6, RTL9, S100A11, S100A4, SCARB2, SCNN1D, SCOC, SDHA, SELL, SEM1, SERP1, SERPINA1, SERPINB1, SH3BP1, SH3PXD2A, SHF, SIRPA, SIX5, SKP2, SLC25A37, SLC25A4, SLC2A5, SLC31A2, SLC39A11,
SLC39A9, SLC44A1, SLC45A3, SLC5A6, SLC6A4, SLC75A1, SLC8A3, SLCO1B1, SLTM, SMC1A, SMC4, SMIM1, SNHG1, SNHG29, SNHG6, SNHG7, SNORA3B, SNORA73B, SNRNP35, SNRNP40, SNRPG, SNX10, SNX11, SNX29, SNX5,
SNX8, SPACA9, SPATA7, SPPL2A, SPRED1, SRRT, SRSF2, SSTR2, ST13, ST3GAL6, ST6GALNAC5, STAM, STAMBP, STAT1, STAT5A, STAU1, STOML2, STRN3, SUSD6, TAF6L, TAGLN2, TESC, TESK1, TFDP1, TGM2,
THEM6, THYN1, TIGD5, TIMD4, TIMMDC1, TIPE2, TIPE3, TM2D3, TMEM164, TMEM167A, TMEM37, TMEM59, TMPO, TNF, TNFRSF18, TNFRSF19, TNFRSF9, TNFSF13B, TNFSF4, TNIP1, TNS3, TOB1, TOM1, TOM1L2, TOP2A,
TPP1, TPRG1L, TPX2, TRMT5, TSPAN33, TSPO, TSSC4, TTC32, TTYH2, TUBB2B, TXNDC11, TXNDC5, TYK2, TYMS, TYMSOS, UBAC1, UBE2T, UIMC1, UNC119B, UQCRQ, USF1, USP1, USP22, UTP11, UVRAG,
VARS2, VCAM1, VGLL4, VMP1, VOPP1, WFDC2, XCL1, XPOT, YWHAE, YWHAG, ZCWPW1, ZFP36L2, ZFX, ZMYND11, ZNF165, ZNF17, ZNF232, ZNF318, ZNF407, ZNF559, ZNF671, ZNF691, ZNF707, ZSCAN2, ZW10

Experiment: NFKB2
